Organism: Homo sapiens
Source: Enrichr library HDSigDB Human 2021
Set type: gene signatures collected for Huntington's disease research
Resource: https://www.hdinhd.org/

Genes (29):
AIF1 ARRDC4 B2M B9D1 C1QB C1QC CASP1 CD68 CLEC4D CLEC6A GRN HMOX1 ICAM1 IFIT3 IRF9 LGALS3 LGALS3BP LYZ MRPS27 MS4A6A MS4A6E MS4A7 NME5 SLC11A1 SLC40A1
TIMMDC1 TYROBP USP18 USP41P

Gene set: Up-regulated Genes In The Heart Of Dox Treated FRDAkd Vs WT Mice At 3 Wk GSE98790
Study: GSE98790
